Gene list: BRD-K54687541_3-isobutyl-6-{4-[3-(trifluoromethyl)phenyl]piperazin-1-yl}pyrimidine-2,4(1H,3H)-dione_VCAP_6.0_h_10.0_um
Species: Homo sapiens
Database: Harmonizome dataset LINCS L1000 CMAP Signatures of Differentially Expressed Genes for Small Molecules
Set type: small molecule perturbation
Association: gene-small molecule associations by differential expression of gene following small molecule perturbation
Measurement: gene expression by L1000 assay

Increased expression (44):
CYP51A1 CXCL9 MAPKAPK5 CDKN1A TNFSF10 CCND1 SELENOT SST SLC11A2 TFRC SLC2A3 KLHL7 PCIF1 ALDH2 CITED2 IDI1 GLS PTGDS AKR1B1 1060P11.3 NR4A3 HSPA13 RCBTB2 TXNIP FABP7
EMP1 IL7R CD59 NFIL3 SNRK SGK1 CD24 POSTN EZR ID3 FERMT2 FGL2 FOXF1 HMGCS1 TIGAR TOX ID4 KLF6 DIDO1

Decreased expression (36):
ACSL5, ANKRD36B, APPBP2, ATMIN, BRCA1, CARMIL1, CEMIP, CNOT4, CXCL1, ETFB, F5, GAGE3, GPX2, GTF2H1, HMMR, JADE2, LACTB2, MAOA, MAP2K5, MGP, MTA1, NISCH, NMT1, NNMT, NUP62,
PPP1R10, RAB13, RSL1D1, RXYLT1, S100A9, SCYL3, SLC5A6, TBC1D9B, TCERG1, TSEN2, UBE3C
